GSE154198 Passage113 Hs Chip Hepatocyte
Homo sapiens, Enrichr library Diabetes Perturbations GEO 2022

Study: GSE154198
Set type: genes differentially expressed in disease samples or models against controls
Resource: https://appyters.maayanlab.cloud/#/Gene_Expression_T2D_Signatures

Up-regulated or higher (204):
A1CF, A2M, AADAC, ABAT, ABLIM1, ACKR3, AEBP1, AGT, AHSG, ALB, ALDH1A1, AMBP, ANKRD1, ANKRD36B, ANXA3, APOA2, APOB, APOC1, APOE, APOH, AQP1, ATP1B1, BACE2, BAMBI, BEX4,
C1QA, C1QB, C3, C6, CALD1, CCL20, CCND2, CD14, CD163, CD200, CD24, CD93, CDH1, CDH6, CFI, CHST15, CLIC3, COL11A1, COX7A1, CP, CPB2, CPM, CRYAB, CXADR, CXCL12,
CXCL5, CXCL6, CYP3A4, CYP3A5, CYP3A7-CYP3A51P, DAPK1, DCLK1, DDX3Y, DIRAS2, DKK1, EIF1AY, ENC1, ENDOD1, ENPP2, F13A1, F5, FABP1, FBLN2, FCER1G, FCGR3B, FERMT2, FGA, FGB, FGFR2, FGG,
FGL1, FLRT3, GAS1, GATM, GC, GCH1, GHR, GLS, GPC3, GPC4, GPX2, GPX3, GPX7, GSPT2, GSTA1, GSTT1, HABP2, HEPH, HOXC6, HP, HPD, HPR, HPX, HTATIP2, ID2,
ID3, ID4, IGFBP1, IGFBP2, IGFBP3, IL18, IL1R2, IL33R, INS-IGF2, IRAK3, ITGB2, ITGBL1, ITIH2, ITM2A, KDM5D, KDR, KRT19, KRT7, KRT8, LAPTM5, LBP, LIMCH1, LMCD1, LYZ, MAF,
MAFB, MAOA, MAOB, MARCO, MFAP2, MFAP5, MGP, MRC1, MS4A4A, MT1M, MYH10, NDN, NEBL, NEFH, NFIB, NPPB, NR1H4, NRCAM, ORM1, ORM2, PCDH7, PCSK5, PDLIM4, PDZK1, PEG3,
PIEZO2, PKP2, PLTP, PNMA2, PON1, PROM1, QPCT, RARRES1, RBM47, RBP1, RBP4, RCN3, RGS5, RNF128, ROR2, RPP25, RPS4Y1, S100A8, SAA2, SAA2-SAA4, SCRG1, SEBOX, SERPINA1, SERPINA3, SERPINA5,
SERPING1, SFRP4, SLC27A2, SLIT3, SLPI, SORBS1, SORBS2, SPINK1, SPP1, SULF1, SULT1E1, TACSTD2, TAGLN, TF, TM4SF4, TMEM176B, TNFSF10, TPD52, TSPYL5, TTR, TYROBP, UBD, UGT1A3, UGT2B4, VAMP8,
VSIG4, WT1, ZBTB16, ZSCAN18

Down-regulated or lower (192):
EML1, COL13A1, BCHE, EPB41L1, SLC35F2, SSX1, SEMA3A, CSTA, GABRB1, TMEM156, CACNA2D3, RGS20, CTSK, SLC6A15, F3, TNFRSF11B, FRZB, SIGLEC15, MAGEA10, CNIH3, WNT5A, FHOD3, RAD51D, PCDHB3, RASA4B,
SYNGR3, CA11, TRPA1, PAMR1, PELI2, CCDC169-SOHLH2, TOR4A, ZNF365, FMO3, PKIA, MAP2K6, TIE1, PTGS1, ZFP69B, MAGEC1, AHNAK2, EIF2S3, TNFAIP8, PCDHB8, BDKRB2, WLS, RNASEH2B, TRHDE, PCDHB12, ECM1,
SCG2, MAGEA11, SLC14A1, TLE4, MAGEA6, MECOM, MAGEC2, PSMB9, MAGEA1, PGA4, SLCO1B3, CADM1, PLN, HBG2, RAB38, SLITRK5, MAGEA2B, TENM4, RGS17, TFAP2A, BTN3A2, TNFSF4, FOXF2, MMP1, CDH18,
CDH10, PAPPA2, SSPN, CSAG2, ANGPTL2, SH2B3, LTBP4, BAALC, DNM1, MFAP4, ADH1B, MOXD1, LRIG1, ARAP3, APBA2, ADGRE1, CHRDL1, CDH9, SYT1, SVIL, CCDC68, MEIS1, NAA11, IL1B, STEAP1B,
DNMBP, TCF21, HCFC1R1, SOD3, CHN1, HBE1, SHOX2, CPED1, GREM1, STRA6, FOXD1, NRN1, DENND2A, BFSP1, GALNT6, SNCA, ZBED8, COL15A1, TNFRSF25, EGR2, TMEM158, POPDC3, PCNX2, MMP2, FOXG1,
PCDHB11, CHRNA1, CPA3, TNNT1, CASP1, PKNOX2, EREG, PLAU, DDX60, CPS1, AK5, ITGB8, NBEA, PHLDA1, OPN1SW, SSX4B, RAC2, PRSS12, RGS10, COCH, RGS2, ASIC1, FOXF1, KLF4, HRH1,
OSBPL3, HS3ST3A1, EPHB2, PMF1-BGLAP, NMNAT2, MAGEA12, HMGA2, HOXB5, SMPDL3A, CLIC2, SGCD, IL13RA2, CCL11, IFIH1, HOXA4, CD33, ARHGAP22, UCN, OLFML2A, COLEC10, SFRP1, IL24, SIM2, GDF5, ARL4C,
VIPR1, GPSM2, DPT, PCDHB6, BDKRB1, IFIT1, HSPA12A, ENOX1, GRK5, FAIM2, FAR2, COL7A1, SPANXA2, LRRC17, PTPRN2, ADGRL4, BTN3A3
